Set: Neurotrophic Tyrosine Il-13 Allergic GSE57637 1
Species: Homo sapiens
Database: Enrichr library RNAseq Automatic GEO Signatures Human
Study: GSE57637
Set type: genes differentially expressed between conditions of a GEO RNA-seq study

Up-regulated or higher (250):
ARMCX7P, SPINT2, RPL39P5, HSP90AB7P, CISH, POC1B-GALNT4, HAS3, RP11-111M22.2, EEF1A1P30, FZD9, RP11-490G8.1, NDFIP2, PTAR1, STX16-NPEPL1, RPL12P19, AC017081.3, RPL35P1, CTD-2192J16.20, OR2A7, ANOS1, CASQ2, PTMAP5, LOC102724560, NAB1, MTCO3P12,
PPARGC1B, SMG1P3, VSNL1, RP11-889L3.1, XXBAC-BPG246D15.9, CREBZF, CIDEB, RP11-307P22.1, SSR4P1, CCL26, RP11-293I14.2, KITLG, ADAM23, SOCS1, PRR5L, ANO1, RBM47, GLRA3, SRRM5, PPP1R3D, GCNT4, NBPF3, SVEP1, RPL7AP8, LINS1,
MPZ, SLC22A4, RP11-44F14.1, TGFBR1, RP11-1212A22.1, RPL10P1, LGR4, NEMP2, ANKRD36BP2, RPL12P12, LAP3P2, DNAAF1, MCRIP2P1, TCAF2, IRF1, TACC1, MOV10L1, MECOM, CHURC1-FNTB, MYCBP2, C1GALT1, ALOX15, CRYBG1, EXOC3, DENND4A,
ZNF891, AC037459.4, ANGPT1, DUOXA1, RP11-372E1.1, NAMPTP1, ZFP69B, SUSD6, CDKN2AIP, XKR9, TPK1, CHST7, HTR7, TMEM266, SSH2, CTSC, RBMS3, FAM156B, GALNT7, P2RX7, MEOX1, TLE1, CYP1B1, MARCHF1, NECTIN3,
CTC-360G5.8, TXN, RGPD5, SERTAD4, FNDC3A, P2RY1, RP11-673C5.1, RPLP0P6, RPS3AP47, SLC66A2, BCL11B, CDH26, SH3RF2, AC017081.1, STK10, SERPINB4, HSBP1L1, KCNJ2, HMGN2P17, ARID5B, ITGA4, KTN1, SLC26A2, GPC3, SGK1,
SLC9A3, CD7, RPL12P42, ZNF546, AC255361.1, ASH1L, PITPNC1, SERPINB13, OXCT2, MMP7, FAM47E, LOXL4, ANXA2P3, TFAP2E, CSF2RB, CD44, OR2A20P, CTD-2369P2.10, GRK5, AC011330.5, RPL7P32, CEP72, MYO1G, GIT1, CTC-398G3.2,
EHF, RUNX2, MTCO1P40, GAPDHS, PYURF, HERC2P8, TMEM45B, FAS, ARHGEF37, VSTM5, ARHGAP32, RP11-288H12.3, AP000354.2, ZDHHC23, HEMK1, USP54, HLA-DMA, MAP3K14, SERPINB6, SIX1, ST3GAL2, GCNT3, MAN2A1, RP1-89D4.1, FAM217B,
TIMCCP1, FAM86JP, RP11-407P2.1, MT-ND4L, MFHAS1, LRRC8B, NUTM2A, SYNPO, PHC1P1, NCR3LG1, PRSS1, TICAM2, STIMATE-MUSTN1, TSPAN3, AGAP12P, RP11-33O4.2, RP11-534L20.4, RPS3AP41, SLC45A4, SLC22A5, HS3ST1, PLPP3, AC010240.2, NRROS, NBPF9,
ARHGAP21, SMTNL2, ZNF93, CLASP1, GTF2A2, REXO1L1P, TREML2, AL928654.7, TTC34, ITGB8, SPATA31H1, SUCLA2P1, RPSAP12, LOX, ZBTB45P2, CEACAM22P, RNF103-CHMP3, STARD8, NPIPB6, RP11-729L2.2, LIFR, EBLN2, RP11-176H8.1, RHEBP2, CCT8P1,
EML5, ANKHD1-EIF4EBP3, PTPN3, MREG, ARHGEF34P, TOX, NTRK1, MTCO2P12, ZNF589, RPSAP8, RBMS1, SNX18P3, SOX2, RP11-324J13.1, RGL4, SERBP1P1, PPBP, RPSAP69, SERPINB3, CAPN14, PROCR, LRP12, SECTM1, DPY19L2, LURAP1L

Down-regulated or lower (250):
ABHD17AP4, ABLIM3, AC006486.9, AC008522.1, AC008810.1, AC009950.1, AC104534.3, ADAMTSL5, ADM, ADRB2, AK5, AKIRIN2, AKR1B10, AL135745.1, AL136097.1, AL365181.1, ALPG, ALPK3, ANXA6, APBB1, APLP1, APOD, APOE, ARHGAP29, ARHGEF3,
ARSI, ARTN, ATP1A3, B3GNT3, B4GALT4, BAALC, BAIAP2, BEND6, BMP2, BNC1, CALHM3, CALML3, CALML5, CARHSP1, CCDC120, CCN3, CD82, CDK2AP2, CEMP1, CFAP77, CH17-258A22.4, CH17-264B6.4, CH507-42P11.8, CH507-9B2.4, CLIC3,
CLU, CNTNAP3P2, COL8A1, CORO2B, COXFA4L3, CRYBG2, CSF2RA, CSPG4P11, CTB-60B18.22, CTC-518B2.8, CTD-2319I12.10, CTD-3074O7.11, CTD-3214H19.4, CX3CL1, CYP27C1, CYP46A1, DAPP1, DENND10P1, DEPP1, DHRS9, DIRAS1, DLX2, DNAJB5, DNAJC22, DRC10,
DTNA, DUSP10, DUXAP8, ECM1, EEF1A2, EFNB1, FAM151A, FAM181B, FAM47E-STBD1, FBLN1, FEZ1, FHAD1, FLRT2, FNDC11, FOXO1, FRMD6, FXYD6, GABRE, GADD45B, GALNT9, GDA, GEM, GNAO1, GNG7, GNL3LP1,
GPR137B, GPR153, GPR75-ASB3, GPR87, H4C15, HLA-K, HSPB1, IER5L, IGFBP6, IL1RN, IL2RG, IL36G, IL6R, KCNE4, KCNN4, KLK10, KRT17P2, KRT87P, LAG3, LCK, LGI3, LGMN, LRRC19, LRRC7, LRRC8E,
LSP1, LYST, MALL, MAP3K15, ME1, MEAK7, MMP17, MN1, MPZL2, MPZL3, MRTFA, MTSS2, MTURN, MUC20, MXRA8, NDRG2, NEDD8-MDP1, NEFL, NELL2, NLRP1, NOSTRIN, NR2F1, NRARP, NTF3, NUTM2E,
ONECUT3, P2RY6, PARP4P2, PBX4, PDGFA, PHYHIP, PKD1P5, PLA2G4B, PLAAT3, PLIN3, PPFIA4, PPIAP29, PPIAP31, PPP2R2C, PRKAG2, PRKN, PRRG3, PTAFR, PTGES, PTK2B, PTTG1, RAB30, RAB3A, RAC2, RAP1GAP,
RBM44, RGCC, RHOBTB3, RHPN2, RNF182, RP1-130H16.18, RP11-111H13.1, RP11-1223D19.2, RP11-326A19.5, RP11-50D9.1, RP11-529K1.3, RP11-566K11.2, RP11-613M10.9, RP11-831H9.11, RP13-228J13.5, RP3-382I10.7, RPL23AP87, RPL4P6, RPL5P29, RPL5P30, RPL9P7, RPS3AP6, SATB1, SEMA5A, SEMA6B,
SERF1B, SH3RF1, SHANK3, SIK1, SLC17A7, SLC25A18, SOX15, SPDYE10, SPMAP2, SPOCK2, SPRR1B, SPRR2D, SRGAP2D, SRPX2, SSUH2, ST6GALNAC1, STUM, STX1B, SULT1A3, SVOP, SYTL4, TBC1D7, TCP10L, TFPI2, TGFBR2,
TGIF2-RAB5IF, TMC7, TMEM169, TMEM255B, TMEM265, TMEM63C, TMEM86A, TMIE, TMOD1, TNFSF9, TPH2, TRAF1, TRIP10, TUBB2B, TUBB4A, ULBP2, ULBP3, UNC79, UTS2B, VSIR, WNT10A, ZNF114, ZNF212, ZNF578, ZNF658B
